# CPC013 HEPG2 6H-hy-10161-10.0

Organism: Homo sapiens
Source: Enrichr library LINCS L1000 Chem Pert
Set type: genes differentially expressed after treatment with a drug or compound
Resource: https://clue.io/

Up-regulated or higher (15):
- ZC2HC1C (zinc finger C2HC-type containing 1C)
- MVB12B (multivesicular body subunit 12B)
- ARHGAP35 (Rho GTPase activating protein 35)
- ITGA2B (integrin subunit alpha 2b)
- ATP6V1E1 (ATPase H+ transporting V1 subunit E1)
- CLPX (caseinolytic mitochondrial matrix peptidase chaperone subunit X)
- COCH (cochlin)
- ATG12 (autophagy related 12)
- NUSAP1 (nucleolar and spindle associated protein 1)
- DCTN5 (dynactin subunit 5)
- KARS1 (lysyl-tRNA synthetase 1)
- OXCT1 (3-oxoacid CoA-transferase 1)
- ARHGAP19 (Rho GTPase activating protein 19)
- ATP6V0A1 (ATPase H+ transporting V0 subunit a1)
- ATG4A (autophagy related 4A cysteine peptidase)

Down-regulated or lower (27):
- HDAC6 (histone deacetylase 6)
- CAPN10 (calpain 10)
- RPS6KA1 (ribosomal protein S6 kinase A1)
- DTNA (dystrobrevin alpha)
- IGFBP1 (insulin like growth factor binding protein 1)
- CA4 (carbonic anhydrase 4)
- HAVCR1 (hepatitis A virus cellular receptor 1)
- APPBP2 (amyloid beta precursor protein binding protein 2)
- ENPP1 (ectonucleotide pyrophosphatase/phosphodiesterase 1)
- SH3BP5 (SH3 domain binding protein 5)
- TRIB1 (tribbles pseudokinase 1)
- COPZ2 (coat protein complex I subunit zeta 2)
- ALDH7A1 (aldehyde dehydrogenase 7 family member A1)
- BMP15 (bone morphogenetic protein 15)
- MINDY1 (MINDY lysine 48 deubiquitinase 1)
- REEP5 (receptor accessory protein 5)
- CALHM2 (calcium homeostasis modulator family member 2)
- LINC01565 (long independently transcribed non-coding RNA 1565)
- EED (embryonic ectoderm development)
- SLC5A6 (solute carrier family 5 member 6)
- CTBP2 (C-terminal binding protein 2)
- DR1 (down-regulator of transcription 1)
- CDC14B (cell division cycle 14B)
- IL1B (interleukin 1 beta)
- C2 (complement C2)
- PIGB (phosphatidylinositol glycan anchor biosynthesis class B)
- CARMIL1 (capping protein regulator and myosin 1 linker 1)
